Catechol-195 mg/kg in Saline-Rat-Bone marrow-3d
Rattus norvegicus, Enrichr library DrugMatrix

Set type: genes differentially expressed in rat or human cells and tissues after a compound
Resource: https://ntp.niehs.nih.gov/drugmatrix/

Up-regulated or higher (337):
Mag Polr2g Arl5c Uso1 Mfn2 Ybx3 Pkd2 Cbll1 Mrpl18 Slc7a9 C1qa Med1 Ptpa Apoa1 Larp1 Rhbdd3 Fmnl3 Pgam1 Sec11a Popdc2 Mrfap1 LOC682398 Ssx2ip Macroh2a1 Hmbs
Mmp2 Ankrd13c Rps17 Usp1 Rsl1d1 Gars1 Vdac3 Eri1 Fcmr Aurkb Ppp4r3a Sumo3 Gda Dynll1 Txnip Lypla2 Clta Psme1 Calm2 Eif2s1 Stk10 Serpini2 Galnt2 Uqcrh Rps3a
Dusp7 Nptxr C1qc Tsc22d4 Tfrc F5 Ppp1r18 Iars1 Ctdsp1 Rbis Slc14a2 Prps1 Snrpel1 Etnk1 Urah Pip5k1c Cox18 Ca2 Blk Anapc15 Rpl29 Scn4a Polr2f Ctss Urod
Foxn3 Rnps1 Nlgn2 Bpgm Tent4b Pklr Cope Col10a1 Dpf1 Cdca8 Foxa3 Gtf2h5 Gpx3 Ccna2 Pecr Sctr Oser1 Trappc2l Lsm5 Txn1 Pcyt1a Gypc Ppm1f Papola Srgn
Gsap Qki Msl2 Ube2r2 Nedd4 Sars1 Runx1 Pi4kb Ran Cks2 Katnbl1 Arf4 Atp5mc2 Papss1 Gatad2b Pts Pcsk7 Mapkapk5 Thada Blzf1 Itm2c Eif4e2 Sertad2 Psmd11 Spop
Yars1 Gsta2 Hmga2 Dek Calm3 Capn15 Mpst H1f0 Ibsp Sparc Kcna2 Stmn1 Ttyh3 Rps8 Zranb2 Lcn2 Fech Cops4 Asns Dot1l Spcs3 Ccr5 Lrrc4c Sgf29 Rrp7a
Haus7 Ghdc Memo1 Lgalsl Eif4g2 Zfp36l2 Lig4 Alox15 Prg2 Son Smim8 Pld2 Cfl1 Gtf2b Ckap5 LOC120101643 Tuba1b Inhbe Churc1 Irf9 Arhgdib Asxl1 Gldc Atp5po Spon2
Plpp6 Pqbp1 Copz1 Ppp1cb Gmfg Pdcd6ip Banf1 Prkar2a Cux1-ps1 Kbtbd2 Spp1 Rps15 Mgat3 Lrba Shmt2 S100a9 Tln1 Cggbp1 Acp5 Hdac1 Nfe2 Vma22 Irf7 Net1 Fam174a
Flna Utp3 Chd3 Pcmtd2 Glod5 Abhd8 Psmd2 Alox5ap Rb1 Tk1 Hmgb2 Cbx5 Cdkn2c Bmi1 Pdlim1 Polr1h Phf2 Iapp Pola2 Cdkn3 Jchain Supt16h Cd53 Sptbn1 Psma5
Prelid1 Rai14 Serpina3m Rps7-ps20 Slc25a3 Map2k5 Ankib1 Ppp1r21 Vwf Asic3 Vps51 Ccnd2 Zfhx4 Smad5 Cndp1 Rbm3 Faap24 Hrg Glul Lage3 Rheb Lars1 Pcna Alad Cma1
Tnf Eif2s2 Cpeb4 Rpsa Fh Ifngr1 Cdk11bl1 Usp2 Stmp1 Asb8 Chst10 Rpl10 Gripap1 Rad23b P2rx2 Acta1 Hnrnpm Rbm10 Ybx1 RBMXRT Sh3bgrl3 Lsm3 Atg12 Bst1 Pms2
Fam111a Acaa2 Mvk Isca2 Mthfd2 Tp53 Baat Gusb Rpl39 S100b Farsb Adora3 Orm1 Lsm12 Slc6a18 Cyb5a Lamp1 Nxt1 Vps72 Hmgb1 Dync1i2 Alpk3 RGD1561181 Il2rg Prdx2
Rack1 Npc2 Cox5a Hnrnpk Mmp14 Fem1b Rpl35a Eif3h Atp2b1 Tmed9 Ndufb8 Pabir1 Slk Cdk1 Adra1b Tmed7 Rps19 Rpl32 C1qbp Tmed10 Pnp Mgst1 Tap1 Bzw1 Tcp1
Rps6 Babam1 Bri3 Ndufb7 Cib1 Dapk1 Tacr1 Kmt2b Cd40 Stk38 Sltm Mrps5

Down-regulated or lower (263):
Mpc1, Gbe1, Kifc1, Sdf2l1, Chordc1, Kat2b, Ifit1, Atosb, Pfdn5, Creg1, Usp32, Haus4, Dhrs1, Kcnn4, Sdhb, Srsf5, Plac8, LOC100912041, Slc40a1, Anapc5, Fmnl1, Pnrc1, Dusp11, Cops9, Atp5mc1,
Rraga, Arpc1a, Prcc, Tprg1l, Rps10, Kmt5c, Psmc2, Ddc, Igfbp5, Slc30a9, Ccs, Scoc, Hck, Tspan3, Tcp11l2, Mknk1, Rps11, Gnb1, Hprt1, Dusp2, Furin, Acyp1, Mrps35, Ttc13, Lrrfip1,
Rpl12, Clec4a3, Fth1, Sf3a1, Ddx1, Sub1, Hopx, Lgals1, Cd74, Ccni, Cdc45, Rnf10, Msrb1, Vsir, Git2, Csrp1, Hbs1l, G3bp2, Ctsf, Cnot8, Mrpl28, Tmem50a, Gpnmb, Apoo, Tubb4b,
Myadm, Carhsp1, Fcna, Abcb6, Mpnd, Plcl2, Gpn1, Ptpro, Ethe1, Vim, Shisa5, Fcnb, Arhgap45, Myh9, Rbm39, Hmgn1, Lbr, Mrps23, Pik3cd, Trir, Axin1, Ldha, Cdc50a, Acta2, Atp5mc3,
Rbbp7, Anp32e, Tagln2, S100a4, Rasa3, Psma4, Acsl4, Taldo1, Psmb9, Ptafr, Psmb3, Cln6, Pias1, Tbca, Prph, Zfand2b, Pitpnm1, Nop53, Ythdf1, Rbbp6, Lyz2, Dnajc9, Cwc27, Uba2, Il16,
Hspa5, Cuedc2, Commd8, Mier1, Chst12, Rnaset2, Scamp2, Rab27a, Nup210, Nme1, Gpr4, Ivd, Ccl6, Ccdc59, Eef1b2, Grk2, Cdipt, Eif5, Atp1b3, LOC366772, Zup1, Rpl6, Rpl10a, Ak2, Acadvl,
Tubb5, Ubqln1, Pnrc2, Rassf5, Ppp1ca, Prr14, Nudt21, Rsrc2, Brpf1, Ywhah, Larp4b, Clk4, Akt2, Hp, Slpi, Arhgef3, Diaph1, Nudt4, Ucp2, Cxcl12, Ip6k1, Lamtor2, Uhrf2, Sdcbp, Bcas2,
Gpsm3, Rps20, Anxa1, Zfx, Xpo7, Ccdc47, HIAT1, Rsad2, Ifrd1, Bnip3l, Ndufa5, Tmem222, Minpp1, Cisd1, Sf3b2, Baz1b, Fam76a, Rbm17, Zcchc10, Rnf19a, Gtpbp2, Cdc42, Cdh1, Slc16a1, Ypel3,
Alas2, Rpl23, Smc3, Arrb2, Ceacam1, Lyl1, Ptpn18, Zc3h7a, Khk, Gdi2, Kel, Fbxo7, Cnppd1, Sod2, Atg16l1, LOC685548, Prkd3, Sike1, Rhog, Dennd5a, Adora1, Slc7a5, LOC312678, Lsp1, Prex1,
Atg101, Arl2bp, Ctsh, Tmod3, Pan3, Cdc5l, Fbxw11, Tardbp, Sft2d1, Prpf38b, Tmem147, Cenpt, Tpt1, Zfand6, Pip4k2a, Lrg1, Dtwd1, Smox, Myof, Acsl3, Mat2b, Maf1, Wbp2, Mmp9, Mcm4,
Mki67, Smap2, Nap1l4, Use1, Fbxo9, Tmpo, Cdr2, Prr13, Npm1, Lig1, Abtb1, Tmcc2, Cops6
